# dexpropranolol-3553

Organism: Homo sapiens
Source: Harmonizome dataset CMAP Signatures of Differentially Expressed Genes for Small Molecules
Set type: small molecule perturbation
Association: gene-small molecule associations by differential expression of gene following small molecule perturbation
Measurement: gene expression by microarray

Increased expression (98):
- LYST (lysosomal trafficking regulator)
- KCNN1 (potassium calcium-activated channel subfamily N member 1)
- ACSBG1 (acyl-CoA synthetase bubblegum family member 1)
- SPTBN5 (spectrin beta, non-erythrocytic 5)
- ZNF419 (zinc finger protein 419)
- MTMR7 (myotubularin related protein 7)
- EXT1 (exostosin glycosyltransferase 1)
- TUBA4B (tubulin alpha 4b)
- PPFIBP2 (PPFIB scaffold protein 2)
- SPTAN1 (spectrin alpha, non-erythrocytic 1)
- GRM2 (glutamate metabotropic receptor 2)
- AKT3 (AKT serine/threonine kinase 3)
- SPARCL1 (SPARC like 1)
- TPSG1 (tryptase gamma 1)
- KCNJ13 (potassium inwardly rectifying channel subfamily J member 13)
- VPS9D1 (VPS9 domain containing 1)
- CACNB1 (calcium voltage-gated channel auxiliary subunit beta 1)
- STC1 (stanniocalcin 1)
- LY6G6C (lymphocyte antigen 6 family member G6C)
- BGN (biglycan)
- PDE6B (phosphodiesterase 6B)
- NDRG2 (NDRG family member 2)
- NR4A2 (nuclear receptor subfamily 4 group A member 2)
- MYOF (myoferlin)
- PSMD5 (proteasome 26S subunit, non-ATPase 5)
- IGFBP5 (insulin like growth factor binding protein 5)
- CCPG1 (cell cycle progression 1)
- CALCR (calcitonin receptor)
- PRAMEF11 (PRAME family member 11)
- NUP88 (nucleoporin 88)
- CLCN6 (Cl-/H+ antiporter 6)
- PSG4 (pregnancy specific beta-1-glycoprotein 4)
- ANXA2P1 (annexin A2 pseudogene 1)
- ATAT1 (alpha tubulin acetyltransferase 1)
- CLIC2 (CLIC family member 2)
- ARHGEF4 (Rho guanine nucleotide exchange factor 4)
- CTIF (cap binding complex dependent translation initiation factor)
- RPS6KA2 (ribosomal protein S6 kinase A2)
- CA5B (carbonic anhydrase 5B)
- ITGB6 (integrin subunit beta 6)
- SLC7A8 (solute carrier family 7 member 8)
- NUP214 (nucleoporin 214)
- COL4A3 (collagen type IV alpha 3 chain)
- ATF7IP (activating transcription factor 7 interacting protein)
- NR6A1 (nuclear receptor subfamily 6 group A member 1)
- CALD1 (caldesmon 1)
- CCKAR (cholecystokinin A receptor)
- NOL10 (nucleolar protein 10)
- MTHFR (methylenetetrahydrofolate reductase)
- S100A2 (S100 calcium binding protein A2)
- ATP10B (ATPase phospholipid transporting 10B (putative))
- DICER1 (dicer 1, ribonuclease III)
- DEPDC5 (DEP domain containing 5, GATOR1 subcomplex subunit)
- PICK1 (protein interacting with PRKCA 1)
- BIN1 (bridging integrator 1)
- CYLD (CYLD lysine 63 deubiquitinase)
- PDE9A (phosphodiesterase 9A)
- PLA2G5 (phospholipase A2 group V)
- DMPK (DM1 protein kinase)
- IL6ST (interleukin 6 cytokine family signal transducer)
- CSHL1 (chorionic somatomammotropin hormone like 1)
- POU6F1 (POU class 6 homeobox 1)
- PCDHA6 (protocadherin alpha 6)
- FBXO9 (F-box protein 9)
- OR1F2P (olfactory receptor family 1 subfamily F member 2 pseudogene)
- GNAS (GNAS complex locus)
- MAGEC3 (MAGE family member C3)
- C1orf54 (chromosome 1 open reading frame 54)
- ETNK2 (ethanolamine kinase 2)
- COL4A2 (collagen type IV alpha 2 chain)
- ARAP1 (ArfGAP with RhoGAP domain, ankyrin repeat and PH domain 1)
- WNT2B (Wnt family member 2B)
- STK11 (serine/threonine kinase 11)
- ITGA8 (integrin subunit alpha 8)
- SMAD1 (SMAD family member 1)
- DDN (dendrin)
- MYL4 (myosin light chain 4)
- LIPE (lipase E, hormone sensitive type)
- C1QTNF1 (C1q and TNF related 1)
- FGFR3 (fibroblast growth factor receptor 3)
- ERC1 (ELKS/RAB6-interacting/CAST family member 1)
- PRND (prion like protein doppel)
- EVA1B (eva-1 homolog B)
- TBC1D17 (TBC1 domain family member 17)
- BMP5 (bone morphogenetic protein 5)
- SGCD (sarcoglycan delta)
- EPS15L1 (epidermal growth factor receptor pathway substrate 15 like 1)
- NUDCD3 (NudC domain containing 3)
- CD22 (CD22 molecule)
- PIK3R5 (phosphoinositide-3-kinase regulatory subunit 5)
- HOMER3 (homer scaffold protein 3)
- LINC02249 (long independently transcribed non-coding RNA 2249)
- COA1 (cytochrome c oxidase assembly factor 1)
- TGFB2 (transforming growth factor beta 2)
- STK24 (serine/threonine kinase 24)
- SPRR1A (small proline rich protein 1A)
- DMXL2 (Dmx like 2)
- EPX (eosinophil peroxidase)

Decreased expression (98):
- ACADSB (acyl-CoA dehydrogenase short/branched chain)
- ADM (adrenomedullin)
- ARHGEF26 (Rho guanine nucleotide exchange factor 26)
- ARRB1 (arrestin beta 1)
- B3GALT4 (beta-1,3-galactosyltransferase 4)
- BTBD7 (BTB domain containing 7)
- C14orf93 (chromosome 14 open reading frame 93)
- C1orf105 (chromosome 1 open reading frame 105)
- CCDC186 (coiled-coil domain containing 186)
- CCT6B (chaperonin containing TCP1 subunit 6B)
- CEP85 (centrosomal protein 85)
- CFAP45 (cilia and flagella associated protein 45)
- CHAC1 (ChaC glutathione specific gamma-glutamylcyclotransferase 1)
- CHST10 (carbohydrate sulfotransferase 10)
- CHST7 (carbohydrate sulfotransferase 7)
- CLIC3 (CLIC family member 3)
- CNGB3 (cyclic nucleotide gated channel subunit beta 3)
- COL9A2 (collagen type IX alpha 2 chain)
- CPTP (ceramide-1-phosphate transfer protein)
- CTDP1 (CTD phosphatase 1)
- CUEDC1 (CUE domain containing 1)
- DDIT3 (DNA damage inducible transcript 3)
- DENND2B (DENN domain containing 2B)
- DNMT3A (DNA methyltransferase 3 alpha)
- DUSP2 (dual specificity phosphatase 2)
- DYNC2H1 (dynein cytoplasmic 2 heavy chain 1)
- DYRK3 (dual specificity tyrosine phosphorylation regulated kinase 3)
- ENO2 (enolase 2)
- ERMAP (erythroblast membrane associated protein (Scianna blood group))
- ERN2 (endoplasmic reticulum to nucleus signaling 2)
- EXD3 (exonuclease 3'-5' domain containing 3)
- FAAH (fatty acid amide hydrolase)
- FAM169A (family with sequence similarity 169 member A)
- FBXL7 (F-box and leucine rich repeat protein 7)
- FGF23 (fibroblast growth factor 23)
- FGGY (FGGY carbohydrate kinase domain containing)
- FOXN2 (forkhead box N2)
- GMEB1 (glucocorticoid modulatory element binding protein 1)
- GPX2 (glutathione peroxidase 2)
- GSTA4 (glutathione S-transferase alpha 4)
- GTF2I (general transcription factor IIi)
- H1-4 (H1.4 linker histone, cluster member)
- H2AC14 (H2A clustered histone 14)
- HLA-DRB1 (major histocompatibility complex, class II, DR beta 1)
- HSD17B1 (hydroxysteroid 17-beta dehydrogenase 1)
- IFNAR1 (interferon alpha and beta receptor subunit 1)
- INCENP (inner centromere protein)
- KAZALD1 (Kazal type serine peptidase inhibitor domain 1)
- KLHL25 (kelch like family member 25)
- KLK5 (kallikrein related peptidase 5)
- LDAF1 (lipid droplet assembly factor 1)
- LGALS3BP (galectin 3 binding protein)
- LHX1 (LIM homeobox 1)
- LHX6 (LIM homeobox 6)
- LOC390998
- MAGI1 (membrane associated guanylate kinase, WW and PDZ domain containing 1)
- MRM1 (mitochondrial rRNA methyltransferase 1)
- MTG1 (mitochondrial ribosome associated GTPase 1)
- MUM1
- NOL12 (nucleolar protein 12)
- NPFFR1 (neuropeptide FF receptor 1)
- NPM3 (nucleophosmin/nucleoplasmin 3)
- OPA3 (outer mitochondrial membrane lipid metabolism regulator OPA3)
- PIGH (phosphatidylinositol glycan anchor biosynthesis class H)
- PIM2 (Pim-2 proto-oncogene, serine/threonine kinase)
- PLD3 (phospholipase D family member 3)
- PLEK2 (pleckstrin 2)
- PPP4R3B (protein phosphatase 4 regulatory subunit 3B)
- PROS1 (protein S)
- PRRG4 (proline rich and Gla domain 4)
- PRSS22 (serine protease 22)
- PSMB10 (proteasome 20S subunit beta 10)
- PTK6 (protein tyrosine kinase 6)
- RAC3 (Rac family small GTPase 3)
- RBL1 (RB transcriptional corepressor like 1)
- RIPK1 (receptor interacting serine/threonine kinase 1)
- RPL10L (ribosomal protein L10 like)
- RPS6KA1 (ribosomal protein S6 kinase A1)
- S100A4 (S100 calcium binding protein A4)
- SIX1 (SIX homeobox 1)
- STAG3 (STAG3 cohesin complex component)
- THBS3 (thrombospondin 3)
- TLR5 (toll like receptor 5)
- TMEM209 (transmembrane protein 209)
- TNFRSF11A (TNF receptor superfamily member 11a)
- TOLLIP (toll interacting protein)
- TPK1 (thiamin pyrophosphokinase 1)
- TRAIP (TRAF interacting protein)
- TRAPPC14 (trafficking protein particle complex subunit 14)
- TWF2 (twinfilin actin binding protein 2)
- UBQLN4 (ubiquilin 4)
- WDR4 (WDR4 tRNA N7-guanosine methyltransferase non-catalytic subunit)
- WDR91 (WD repeat domain 91)
- ZNF227 (zinc finger protein 227)
- ZNF324 (zinc finger protein 324)
- ZNF480 (zinc finger protein 480)
- ZNF573 (zinc finger protein 573)
- ZNF747 (zinc finger protein 747)
